Gene set: Altretamine-40 mg/kg in Corn Oil-Rat-Bone marrow-5d
Species: Rattus norvegicus
Database: Enrichr library DrugMatrix
Set type: genes differentially expressed in rat or human cells and tissues after a compound
Resource: https://ntp.niehs.nih.gov/drugmatrix/

Up-regulated or higher (301):
Srsf5, Nlgn2, Atp5po, Usp2, Banf1, Isca1, Map2k5, Rps5, Emc6, C1qb, Eef1b2, Ncoa3, RT1-Da, Acp5, C1qc, Ccni, Grn, Alox5ap, Rnaset2, Rpl29, Dohh, Ewsr1, Rps20, Ddx1, Alpk3,
Rrp7a, Gda, Tmem176a, Kcna2, Vps51, Lyz2, LOC100912041, Taldo1, RGD1561181, Pecr, Creg1, Adora1, Hemgn, Arpc1b, Prelid1, Psmb4, Cyp2c22, Slk, Nap1l1, Bach1, Fbxo22, Efnb3, Plcg2, Lsm8, Pklr,
Fam89b, Eif3h, Rhoc, Katnbl1, Rpl35a, LOC100910973, Mrps5, Uqcrc2, Capn15, Iqgap3, Pgap6, Nop10, Adra1b, Bnip3l, Ikzf5, Chst10, Sft2d1, Cotl1, Eif3g, Fbxl5, Pglyrp1, Pabir1, Prph, Ywhag, Psmb7,
Canx, Cd74, Pkd2, Vcam1, Faap24, Dennd4b, Capn9, Atp6v1c1, Dhrs1, Pfdn5, Spc24, Lrba, Arhgap8, Khk, Limd2, Nsa2, Cyb561a3, Myo9b, Msrb1, Lgals3bp, Prf1, Lsp1, Ccr5, Exoc3l4, Scn4a,
Gsta2, Hspa5, Cenpt, Thpol1, Ybx1, Cdr2, Ctss, Tnfsf12, Mov10, Chrna1, Gadd45a, Rpl32, Sdf2l1, Prdx2, Hmgb1, Hrg, Mbd3, Npc2, Stx1b, Psme1, Polr2i, Hpn, Hmbs, S100b, Hnrnpf,
Sap18, Rgr, Polr2c, Rbm3, Selenop, Farsb, Tpsb2, Calm2, Slc7a7, Nptxr, Setd1a, Gtf3c1, Fth1, Tpcn1, Pole, Or7a38e, C17h6orf62-ps1, Kmt2b, Pcna, Ppp2ca, Isca2, Smco4, Mkrn1, Abtb2, Pld2,
Hmox1, Atp5mf, Fech, Bloc1s2, Pnrc2, Psmb9, Srsf11, Cxhxorf38, Prpsap2, Lrg1, Btg2, Hopx, Selenbp1, Gatad2b, Dut, Dpf1, Cd53, Apoa1, Cops9, Btf3, Prex1, Serpini2, Glod5, Baat, Sptbn1,
Nlrp6, C3, Mxd3, Cndp1, Rai14, Gldc, Smpdl3a, Clta, Ccng1, Eef1g, Cnn2, Trak2, Rps11, Serpina3m, Atp1a3, Rapsn, Ran, Cish, Emb, Adra2b, Ptpn18, Dnase1l3, Lage3, Pip5k1c, Tmem86a,
Atp5f1a, Rhog, Gss, Fxyd2, Abhd14b, Dusp2, Cd320, Foxa3, Plaat3, Inhbe, Sert1, Tpt1, Pcmtd2, H2az2, Tgfbr1, Rpl12, Lamp1, Hsbp1, Tacc3, Orm1, Popdc2, Morc3, Dek, Cdkn3, Gstt3,
Gabarap, Tnf, Ghdc, Fmnl1, S100a9, Slpi, Hal, Trim28, Irf7, Rnf114, Laptm5, Dapk1, Nap1l4, Plac8, Ibsp, C1qa, Kti12, Il16, Med1, Rps3a, Smad5, Mgat1, Papss1, Rps17, Fcna,
Snw1, Ppp1cc, Hck, Ppp1ca, P2rx2, Zranb3, Lcp1, Sars1, Tmem158, Padi3, Hmga2, Stmp1, Asic3, Klhl22, Manf, Pth2r, Ddx27, Slc48a1, Nop53, Vim, Rnf10, Pts, Mgat3, Pycard, Rps7-ps20,
Fem1b, Bcas2, Abcb10, Ssb, Zfp638, Cyp1b1, Amfr, Fam32a, Ppm1f, Ebf1, Etfb, Psmd4, Pcsk7, Deaf1, Slc14a1, Mag, Slc6a18, Ypel3, Sdhb, Acta2, Tacr1, Vipr1, Echdc2, Coxfa4l3, Rpl39,
Uqcrh

Down-regulated or lower (299):
Mknk1 Tmem256 Pmvk Arl6ip5 Hnrnpk Ywhah Dstn Arhgap21 Tmem50a Sh3bgrl3 Zfp36l2 Sparc Sumo3 Emc10 Rexo2 Macroh2a1 Mfn2 Cltc Flna Arrb2 Uba2 Ppp1r9b Vdac3 Il2rg Minpp1
Sptlc1 Nup93 H2ax Ube2b Vps72 Yju2b Srgn Zfand6 Lypla2 Rpl23 Trappc13 Txnip Slc30a9 Fhl1 Cdk11bl1 Ankmy2 Cdipt Ndufa3 Mtarc2 Usp33 Ndufv2 Ece1 Skap2 Gripap1 Vsir
Sparcl1 Atg12 Hmgn1 Bola1 B3GNT1 Pcbp1 Nup210 HIAT1 Cert1 Arap1 Racgap1 Dync1li2 Prmt2ip Rab11a Fbxo7 Tagln2 Mrpl28 Fbxw5 Msl1 Tk1 Mgst1 Gmfg Commd8 Pum3 Ankrd10
Pgp Stt3b Psmd2 Bpgm Gp5 Hip1r Haus4 Tardbp Uhrf2 Ldha Cdkn2c Mrpl21 Rack1 Ip6k1 Fermt3 Gars1 Eif5 Zbtb7a Kat2b Pmpca Ctla2a Stk38 Ndufa5 Ctbp1 Snrpel1
Ckap5 Sub1 Rpsa Carhsp1 Ifngr1 Ola1 Ldhal1 Rfx1 Septin5 Lyl1 Nipsnap3a Atp6ap2 Rbm8a Jtb Bzw2 Xpo7 Arl8b Hk1 Cbln2 Tfrc Vwf Sf3b2 Actl6a Ttyh3 Ddx54
Spcs3 Gstp1 Rbm22 Asb6 Use1 Ucp2 Ppp1cb G3bp2 Cib1 Ap2m1 Kgd4 Mybl2 Fbxo9 Dynll1 LOC366772 Rfc1 Cfl1 Cnot9 Diaph1 Gpsm3 Snrnp27 Wdr1 Anp32e Kel Mmp14
Bzw1 Hmgn3 Zfp644 Mif Baz1b Atp5mc3 Fgl2 Mier1 Rbm17 Anxa1 Stmn1 Prg2 Strip1 Klc1 Sdcbp Dot1l Cnot10 Rbbp7 Rnasek Serbp1 Fancd2 Cox5a Copb2 Xpo1 Npy
Rsl1d1 Lcn2 Tubb4b Guk1 Prps1 Rnps1 Cops4 Vdac2 Tyrobp Nfe2 Rps6 Txn1 Rbis Rps15 Alox15 Urod C1qbp Mphosph8 Pan3 Arl2bp Tln1 Tuba1b Dnmt1 Dync1i2 Myh9
Ap1s2 Ybx3 Hspa8 Nxt1 Topbp1 Chek1 Smarcc1 Gusb Ptpn11 Ankrd13c Resf1 Csrp1 Hmgb2 Mthfd2 Rpl10 Hprt1 Pdlim1 Clns1a Tomm22 Ube2j2 Tpm2 Tollip Ncapd2 Pacc1 Rbm10
Tmem167b Psma2 Copz1 Cavin2 Stk10 Glul St3gal5 Phb2 Tpm4 Serf2 Chchd3 Sec23b Mki67 Ubl3 Hp1bp3 Rps10 Nsun2 Tmed9 Hbs1l Dnajc9 Rnpep Mavs Arl5c Cdv3l1 Cdc50a
Tcp1 Alas2 Nedd4l Ccna2 Nup107 Casp2 Taf4 S100a4 Pgam1 Cd37 Arhgap11a Incenp Mrfap1 Clk3 Lig4 Top1 Fundc1 Arhgef18 Mta2 Npm1 Rps8 Igfbp5 Wbp2 Rbpms2 Auh
Akap17a Stradb Psmc2 Ptpn6 F5 Nufip1 Lsm14a Lsm5 Cpeb4 Memo1 Mrps33 Clp1 Lgalsl Rps19 Hnrnpm Cdk1 H1f0 Msl2 Tmem14c Tada1 Clk4 Itpa Gata1 Tbce
